# Mycophenolate Mofetil-63 mg/kg in CMC-Rat-Bone marrow-1d

Organism: Rattus norvegicus
Source: Enrichr library DrugMatrix
Set type: genes differentially expressed in rat or human cells and tissues after a compound
Resource: https://ntp.niehs.nih.gov/drugmatrix/

Up-regulated or higher (301):
Acaa2 Acta2 Adgre5 Ahcy Akr1a1 Akt1 Anapc5 Ankrd10 Ankrd13c Anp32a Anxa1 Ap1s2 Arap1 Arf4 Arhgap45 Arhgdib Arhgef3 Arl6ip5 Arl8b Arrb2 Atp5f1a Atp5f1c Atp5f1d Atp5mc1 Atp5mc3
Atp6ap2 Atp6v1a Bcap31 Bri3 Btf3 Bzw2 C1qa C1qb C1qbp C1qc Ca2 Cavin2 Ccl6 Ccnd2 Cd37 Cd40 Cd44 Cd53 Cd63 Cd74 Cdc42ep3 Cdc50a Cdv3l1 Ceacam1 Cebpd
Cfl1 Cggbp1 Chchd3 Chmp5 Clta Cma1 Col10a1 Cotl1 Cox5a Coxfa4l3 Cr1l Creld2 Cs Cstb Ctla2a Ctsf Cuta Cxcl12 Ddx39a Degs1 Diaph1 Dnaja2 Dnpep Dohh Dstn
Eef1b2 Eif2s2 Eif4a1 Eif4e Emc10 Ethe1 Fam98b Fbl Fcgrt Fcmr Fcna Fcnb Fermt3 Fgf9 Fgl2 Fkbp11 Flna Fmnl1 Fmnl3 Fth1 Fundc1 Gabarap Gbe1 Gdi2 Ggh
Gja1 Glb1 Glul Gnb1 Gpnmb Grk2 HIAT1 Hmgn1 Hmgn3 Hnrnpk Hopx Hp Hspa5 Hspa8 Hspe1 Ifngr1 Il16 Ilk Jchain Kdelr2 Klf6 Lamtor2 Lcn2 Lcp1 Lcp2
Ldha Ldhal1 Lgals3 Lgalsl Limd2 LOC100910973 LOC366772 Lrg1 Lsp1 Ltap1 Ly86 Lyz2 Macroh2a1 Manf Marcks Mdh2 Mmp9 Mpnd Mrps23 Mrps30 Msl1 Msrb1 Mxd4 Myadm Myh9
Ncln Ndufv2 Nek7 Nek9 Nfe2 Nfe2l2 Cbfb Nipsnap3a Nkg7 Nme1 Nme2 Notch2 Npm1 Npy Oas1k Ostf1 Park7 Pcbp1 Pcolce Perp Pfdn5 Pgam1 Pgk1 Pgls Pglyrp1
Phb2 Plac8 Plbd1 Plbd2 Pnrc2 Ppp1r18 Ppp2cb Prdx1 Prelid1 Prg2 Prpsap2 Prr13 Psma4 Psma5 Psma6 Psmb10 Psmb4 Psme2 Ptdss1 Ptpn11 Ptpn18 Rab27a Rab29 Rab5if Rac1
Ran Rasa3 Rassf5 Rbm3 RGD1563521 Rgs2 Rhog Rilpl2 Rnasek Rnasel Rnaset2 Rnf130 Rnpep Rpia Rpl23 Rpl32 Rpl35a Rpl39 Rpl6 Rps10 Rps11 Rps19 Rps20 Rps6 Rpsa
Rsl1d1 RT1-Da RT1-DMb Rtl8a S100a4 Sdcbp Sdf2l1 Sdf4 Sec11a Sec11c Selenof Selenoh Selenop Selenow Septin9 Serp1 Sft2d1 Sh3bgrl3 Shisa5 Skap2 Slc40a1 Smap2 Snrpb Snw1 Snx5
Sod2 Son Sparc Spcs3 Spp1 Srgn Ssr2 Stard7 Stat3 Stk10 Stt3b Sub1 Sypl1 Tagln2 Tbca Tes Timm13 Tln1 Tmed7 Tmed9 Tmem176a Tnc Tnfsf13 Tpm2 Tpm4
Tprg1l Tpt1 Tram1 Tsc22d4 Tspan3 Ttc1 Ttn Ttyh3 Txn1 Txnip Tyrobp Uba2 Ubl3 Unc93b1 Uqcrh Vdac3 Vim Vsir Vwf Wdr1 Wdr18 Wdr83os Wipf1 Ybx3 Ywhah
Zfp36l1

Down-regulated or lower (299):
Abcb10, Abcb6, Abtb1, Acta1, Actl6a, Adora3, Akap17a, Alad, Alas2, Alox15, Als2cl, Anapc11, Anapc15, Ankmy2, Anp32e, Ap2m1, Arf5, Arhgap21, Arid2, Arl4a, Asb6, Asic3, Asns, Atad2, Atg101,
Atg4b, Atosb, Atp5mf, Atp6v0b, Bach1, Banf1, Bap1, Baz1b, Bcas2, Blk, Bloc1s2, Bnip3l, Bpgm, Brpf1, Btg2, Capn15, Carhsp1, Casp2, Ccdc126, Ccdc22, Ccna2, Ccne1, Ccni, Cd36, Cdc25b,
Cdca8, Cdk1, Cdk11bl1, Cdkn2c, Cdr2, Cenpt, Cep85, Chd3, Chst10, Ciapin1, Cib1, Cirsr, Ckap5, Ckm, Cmpk2, Cnot9, Cnppd1, Cops4, Copz1, Coq7, Cpeb4, Creg1, Ctbp1, Cyb561a3, Cyb5a,
Dapk1, Ddi2, Dek, Dennd4b, Dhrs1, Dhrs11, Dlgap5, Dot1l, Dut, Dynll1, Eef1e1, Eif4e2, Emb, Emc3, Fam117a, Fam120a, Fam174a, Fancd2, Fbxo7, Fech, Fip1l1, Fn3k, Foxa3, Furin, Gadd45a,
Gata1, Gclc, Gclm, Gda, Ghdc, Git2, Glod5, Gpcpd1, Gss, Gsta2, Gstp1, Guk1, Gypc, H1f0, H2az2, Hal, Haus4, Hbs1l, Hdac1, Hddc2, Hemgn, Hipk1, Hk1, Hmbs, Hmga2,
Hmgb2, Hnrnpm, Hrg, Idh3g, Ifrd2, Igfbp5, Incenp, Inhbe, Isca1, Itm2c, Itpa, Kansl2, Kcna2, Kcnn4, Kel, Khk, Kifc1, Klc1, Kmt2b, Lig1, Lig4, LOC120102456, LOC682398, Lsm14a, Luc7l2,
Lypla2, Lzts2, Mcpt1, Med1, Med25, Memo1, Mgat3, Minpp1, Mki67, Mkrn1, Mmp14, Mob2, Mpp1, Mpst, Mrpl28, Mrps5, Msl2, Mta2, Mtarc2, Mthfd2, Mybl2, Myl11, Ncaph2, Ndel1, Ndufa3,
Ndufaf8, Ndufb8, Nedd4l, Nedd8, Nlgn2, Nptxr, Nsun2, Numa1, Nup210, Optn, Orm1, Pabir1, Pcna, Pcsk7, Pcyt1a, Pecr, Pgap6, Phospho1, Pip4k2a, Plcl2, Pld2, Plekhg5, Pola2, Polr2c, Popdc2,
Ppp1cc, Prc1, Prdx2, Prf1, Prkag1, Prph, Prps1, Psmb3, Psmc4, Psmd11, Psmd13, Psmd2, Psmd9, Psme4, Ptpa, Pts, Puf60, Racgap1, Rack1, Rapsn, Rb1, Rbm10, Rec114, Rfc1, RGD1561181,
RGD1564906, Rgs12, Rmnd5a, Rnf19a, Rnps1, Rpl10, Rpl29, Rps15, Rps3a, Rps8, Rsad2, S100a9, Sae1, Sap18, Sec23b, Selenbp1, Sert1, Sf3b2, Slc16a1, Slc6a18, Slc7a7, Slpi, Smad5, Smarcc1, Smox,
Snx3, Sod1, Spc24, Srsf5, Stk38, Stmp1, Stradb, Sumo3, Supt16h, Tacr1, Tcf19, Tfrc, Tmcc2, Tmem134, Tmem14c, Tmem222, Tmem50a, Tmod1, Tmpo, Tnf, Tnni2, Top1, Trak2, Trim27, Tspan8,
Tuba1b, Tubb4b, Ube2b, Ube2l6, Ube2r2, Ubqln4, Ucp2, Urah, Urod, Usp32, Usp7, Vps4a, Vps51, Wbp2, Wdr45, Xpo1, Xpo7, Ypel3, Ypel4, Ythdf1, Zdhhc16, Zfp219, Zfp868, Zmat2
